Screen: Increased drug resistance in COV362, Cisplatin
Species: Homo sapiens
Database: BioGRID ORCS
Cells: COV362 (Cancer Cell Line)
Setup: Drug Exposure, 14 Days, Cisplatin
Phenotype: response to chemicals
Library: GECKO (CRISPRn, knockout, Cas9)
Format: Pool, positive selection
Genes scored: 233
Analysis: STARS
Hit criterion: Score.2 (p-Value) < 0.01
Study: He YJ (2018), PMID 30464262

Hits (61):
- TAF5L (TATA-box binding protein associated factor 5 like): STARS Score 10
- LRRC8D (leucine rich repeat containing 8 VRAC subunit D): STARS Score 6.95
- EP300 (EP300 lysine acetyltransferase): STARS Score 5.65
- TADA2B (transcriptional adaptor 2B): STARS Score 4.92
- DYNLL1 (dynein light chain LC8-type 1): STARS Score 4.82
- PPFIA4 (PPFI scaffold protein A4): STARS Score 4.74
- SUPT20H (SPT20 homolog, SAGA complex component): STARS Score 4.73
- DYRK1A (dual specificity tyrosine phosphorylation regulated kinase 1A): STARS Score 4.43
- MYBL1 (MYB proto-oncogene like 1): STARS Score 4.41
- MED12 (mediator complex subunit 12): STARS Score 4.33
- DHRS13 (dehydrogenase/reductase 13): STARS Score 4.31
- ZMYND8 (zinc finger MYND-type containing 8): STARS Score 4.3
- TNFRSF1A (TNF receptor superfamily member 1A): STARS Score 4.14
- KIAA0586 (KIAA0586): STARS Score 3.99
- UNC80 (unc-80 subunit of NALCN channel complex): STARS Score 3.97
- RIC8A (RIC8 guanine nucleotide exchange factor A): STARS Score 3.97
- SHLD1 (shieldin complex subunit 1): STARS Score 3.8
- TP53BP1 (tumor protein p53 binding protein 1): STARS Score 3.79
- MMP1 (matrix metallopeptidase 1): STARS Score 3.78
- OSCAR (osteoclast associated Ig-like receptor): STARS Score 3.78
- WDR20 (WD repeat domain 20): STARS Score 3.74
- TCEAL7 (transcription elongation factor A like 7): STARS Score 3.74
- DGKH (diacylglycerol kinase eta): STARS Score 3.71
- LINC03041 (long independently transcribed non-coding RNA 3041): STARS Score 3.71
- MAB21L1 (mab-21 like 1): STARS Score 3.71
- TAS1R3 (taste 1 receptor member 3): STARS Score 3.69
- IL17A (interleukin 17A): STARS Score 3.68
- STAT1 (signal transducer and activator of transcription 1): STARS Score 3.67
- EVC2 (EvC ciliary complex subunit 2): STARS Score 3.67
- SCEL (sciellin): STARS Score 3.64
- OVGP1 (oviductal glycoprotein 1): STARS Score 3.62
- CEP55 (centrosomal protein 55): STARS Score 3.58
- ROCK2 (Rho associated coiled-coil containing protein kinase 2): STARS Score 3.56
- CDC42EP1 (CDC42 effector protein 1): STARS Score 3.56
- DMRTA1 (DMRT like family A1): STARS Score 3.52
- BHLHE41 (basic helix-loop-helix family member e41): STARS Score 3.49
- PREX1 (phosphatidylinositol-3,4,5-trisphosphate dependent Rac exchange factor 1): STARS Score 3.48
- GJB6 (gap junction protein beta 6): STARS Score 3.47
- MOCS2 (molybdenum cofactor synthesis 2): STARS Score 3.46
- ELOVL5 (ELOVL fatty acid elongase 5): STARS Score 3.45
- HMSD (histocompatibility minor serpin domain containing): STARS Score 3.44
- ATMIN (ATM interactor): STARS Score 3.43
- KLHL35 (kelch like family member 35): STARS Score 3.39
- LRRC8A (leucine rich repeat containing 8 VRAC subunit A): STARS Score 3.38
- IL16 (interleukin 16): STARS Score 3.36
- BTBD1 (BTB domain containing 1): STARS Score 3.35
- CPEB4 (cytoplasmic polyadenylation element binding protein 4): STARS Score 3.34
- PECR (peroxisomal trans-2-enoyl-CoA reductase): STARS Score 3.33
- GCLC (glutamate-cysteine ligase catalytic subunit): STARS Score 3.33
- ENPP4 (ectonucleotide pyrophosphatase/phosphodiesterase 4): STARS Score 3.33
- PWWP3B (PWWP domain containing 3B): STARS Score 3.32
- SPATS1 (spermatogenesis associated serine rich 1): STARS Score 3.31
- NLRX1 (NLR family member X1): STARS Score 3.28
- MITD1 (microtubule interacting and trafficking domain containing 1): STARS Score 3.27
- CR2 (complement C3d receptor 2): STARS Score 3.23
- YIPF7 (Yip1 domain family member 7): STARS Score 3.23
- MEP1A (meprin A subunit alpha): STARS Score 3.22
- PARD3B (par-3 family cell polarity regulator beta): STARS Score 3.21
- TNFRSF21 (TNF receptor superfamily member 21): STARS Score 3.21
- SRRD (SRR1 domain containing): STARS Score 3.21
- PCBP4 (poly(rC) binding protein 4): STARS Score 3.21
